CPC016 SKB 24H-triflupromazine hydrochloride-10.0
Homo sapiens, Enrichr library LINCS L1000 Chem Pert

Set type: genes differentially expressed after treatment with a drug or compound
Resource: https://clue.io/

Up-regulated or higher (63):
- PLA2G2E (phospholipase A2 group IIE)
- IL6ST (interleukin 6 cytokine family signal transducer)
- TOR1A (torsin family 1 member A)
- ARHGEF18 (Rho/Rac guanine nucleotide exchange factor 18)
- KLHL27 (kelch like family member 27)
- ARMC6 (armadillo repeat containing 6)
- CREB1 (cAMP responsive element binding protein 1)
- HEXB (hexosaminidase subunit beta)
- ERG28 (ergosterol biosynthesis 28 homolog)
- CBFA2T2 (CBFA2/RUNX1 partner transcriptional co-repressor 2)
- MVB12B (multivesicular body subunit 12B)
- BAX (BCL2 associated X, apoptosis regulator)
- KIAA0753 (KIAA0753)
- IPPK (inositol-pentakisphosphate 2-kinase)
- CDV3 (CDV3 homolog)
- PDE4DIP (phosphodiesterase 4D interacting protein)
- DLGAP4 (DLG associated protein 4)
- ARIH1 (ariadne RBR E3 ubiquitin protein ligase 1)
- CDK13 (cyclin dependent kinase 13)
- NOTCH1 (notch receptor 1)
- GOLGA3 (golgin A3)
- PNLIPRP1 (pancreatic lipase related protein 1)
- TMEM50A (transmembrane protein 50A)
- CRISP3 (cysteine rich secretory protein 3)
- RPL39L (ribosomal protein L39 like)
- DGCR6L (DiGeorge syndrome critical region gene 6 like)
- CDC45 (cell division cycle 45)
- INF2 (inverted formin 2)
- DNAJC9 (DnaJ heat shock protein family (Hsp40) member C9)
- CBLL1 (Cbl proto-oncogene like 1)
- TRAPPC3 (trafficking protein particle complex subunit 3)
- AOX1 (aldehyde oxidase 1)
- DNASE1L2 (deoxyribonuclease 1 like 2)
- CASKIN2 (CASK interacting protein 2)
- CDK2 (cyclin dependent kinase 2)
- CPOX (coproporphyrinogen oxidase)
- ITGA7 (integrin subunit alpha 7)
- COL1A1 (collagen type I alpha 1 chain)
- BATF (basic leucine zipper ATF-like transcription factor)
- AKT3 (AKT serine/threonine kinase 3)
- KANSL1L (KAT8 regulatory NSL complex subunit 1 like)
- EDA (ectodysplasin A)
- KCNK15 (potassium two pore domain channel subfamily K member 15)
- TRIM13 (tripartite motif containing 13)
- EPRS1 (glutamyl-prolyl-tRNA synthetase 1)
- ACOX1 (acyl-CoA oxidase 1)
- EP400 (E1A binding protein p400)
- CRK (CRK proto-oncogene, adaptor protein)
- NOP14-AS1 (NOP14 antisense RNA 1)
- DSG2 (desmoglein 2)
- DPT (dermatopontin)
- SPP1 (secreted phosphoprotein 1)
- EDA2R (ectodysplasin A2 receptor)
- CACYBP (calcyclin binding protein)
- CR2 (complement C3d receptor 2)
- CLPX (caseinolytic mitochondrial matrix peptidase chaperone subunit X)
- GP9 (glycoprotein IX platelet)
- NAXD (NAD(P)HX dehydratase)
- SLC25A4 (solute carrier family 25 member 4)
- PTPRJ (protein tyrosine phosphatase receptor type J)
- CNPPD1 (cyclin Pas1/PHO80 domain containing 1)
- ADAM20 (ADAM metallopeptidase domain 20)
- ALG8 (ALG8 alpha-1,3-glucosyltransferase)

Down-regulated or lower (57):
ZNF783, ASMT, CDKN2D, RETREG2, TESK1, ANKRA2, PRY, CLDN7, ADAM3A, HADHA, CRYZ, SHTN1, CEACAM1, BCLAF1, GAPDH, SLC35A1, AGER, CRB1, ZNHIT3, NPHS2, DRD3, ZNF862, CHRNA4, ATP5MJ, SOS2,
CLSTN1, ATOX1, MAPKBP1, GM2A, AURKA, APOA1, NPRL3, NR4A2, ZNHIT2, DENND2D, COPZ2, TSR3, GSTM1, FMO2, KRT6B, PTMA, ZNF79, CD68, RNMT, MYL9, NOP14-AS1, CACNA1I, AKT1, ZNHIT6, TGFB1,
KAT7, CALCRL, NPHS1, KHDRBS3, NRG1, KIFBP, ATP5PD
